Canagliflozin (hemihydrate)_C32
Homo sapiens, Harmonizome dataset Tahoe Therapeutics Tahoe 100M Perturbation Atlas

Canagliflozin (hemihydrate) perturbation in C32 cell line (Tahoe Therapeutics)

Set type: drug perturbation
Association: gene-drug perturbation associations by differential expression of gene following drug perturbation
Measurement: gene expression by RNA-seq

Increased expression (100):
- VIM (vimentin)
- ENO1 (enolase 1)
- PITPNC1 (phosphatidylinositol transfer protein cytoplasmic 1)
- HSP90AB1 (heat shock protein 90 alpha family class B member 1)
- IGFBP5 (insulin like growth factor binding protein 5)
- VCL (vinculin)
- PRKRIP1 (PRKR interacting protein 1)
- DDIT4 (DNA damage inducible transcript 4)
- HSP90AA1 (heat shock protein 90 alpha family class A member 1)
- EGR1 (early growth response 1)
- CENPF (centromere protein F)
- VMP1 (vacuole membrane protein 1)
- TPR (translocated promoter region, nuclear basket protein)
- HILPDA (hypoxia inducible lipid droplet associated)
- PDIA3 (protein disulfide isomerase family A member 3)
- YWHAG (tyrosine 3-monooxygenase/tryptophan 5-monooxygenase activation protein gamma)
- MYO1E (myosin IE)
- SCD (stearoyl-CoA desaturase)
- IGFBP7 (insulin like growth factor binding protein 7)
- CLIC4 (CLIC family member 4)
- RABGEF1 (RAB guanine nucleotide exchange factor 1)
- GDF15 (growth differentiation factor 15)
- APLP2 (amyloid beta precursor like protein 2)
- ARIH1 (ariadne RBR E3 ubiquitin protein ligase 1)
- PLIN2 (perilipin 2)
- NUCKS1 (nuclear casein kinase and cyclin dependent kinase substrate 1)
- BMPR2 (bone morphogenetic protein receptor type 2)
- BACE2 (beta-secretase 2)
- RNF145 (ring finger protein 145)
- NFAT5 (nuclear factor of activated T cells 5)
- KTN1 (kinectin 1)
- ANKRD17 (ankyrin repeat domain 17)
- ARL6IP1 (ARL6 interacting reticulophagy regulator 1)
- S100A6 (S100 calcium binding protein A6)
- SLC2A3 (solute carrier family 2 member 3)
- IGF2BP3 (insulin like growth factor 2 mRNA binding protein 3)
- ASPH (aspartate beta-hydroxylase)
- RNASEH2A (ribonuclease H2 subunit A)
- PLOD3 (procollagen-lysine,2-oxoglutarate 5-dioxygenase 3)
- RPS12 (ribosomal protein S12)
- CHD1 (chromodomain helicase DNA binding protein 1)
- LDHA (lactate dehydrogenase A)
- TIMP3 (TIMP metallopeptidase inhibitor 3)
- KDM2B (lysine demethylase 2B)
- PPP1R12B (protein phosphatase 1 regulatory subunit 12B)
- PPP1R12A (protein phosphatase 1 regulatory subunit 12A)
- TMTC2 (transmembrane O-mannosyltransferase targeting cadherins 2)
- PLOD2 (procollagen-lysine,2-oxoglutarate 5-dioxygenase 2)
- YWHAZ (tyrosine 3-monooxygenase/tryptophan 5-monooxygenase activation protein zeta)
- HIP1 (huntingtin interacting protein 1)
- BAIAP2L1 (BAR/IMD domain containing adaptor protein 2 like 1)
- TOP2A (DNA topoisomerase II alpha)
- SEM1 (SEM1 26S proteasome subunit)
- RAB7A (RAB7A, member RAS oncogene family)
- PUS7 (pseudouridine synthase 7)
- B2M (beta-2-microglobulin)
- IGF2 (insulin like growth factor 2)
- SET (SET nuclear proto-oncogene)
- BZW1 (basic leucine zipper and W2 domains 1)
- IQGAP1 (IQ motif containing GTPase activating protein 1)
- PTGS2 (prostaglandin-endoperoxide synthase 2)
- AHCYL2 (adenosylhomocysteinase like 2)
- IER2 (immediate early response 2)
- RNF24 (ring finger protein 24)
- MKRN1 (makorin ring finger protein 1)
- ANKRD12 (ankyrin repeat domain 12)
- JUN (Jun proto-oncogene, AP-1 transcription factor subunit)
- USP34 (ubiquitin specific peptidase 34)
- HERC4 (HECT and RLD domain containing E3 ubiquitin protein ligase 4)
- ZNF654 (zinc finger protein 654)
- CALU (calumenin)
- DSTN (destrin, actin depolymerizing factor)
- HNRNPH3 (heterogeneous nuclear ribonucleoprotein H3)
- AKAP12 (A-kinase anchoring protein 12)
- PDLIM5 (PDZ and LIM domain 5)
- PTCHD4 (patched domain containing 4)
- HLA-A (major histocompatibility complex, class I, A)
- PPIG (peptidylprolyl isomerase G)
- ITCH (itchy E3 ubiquitin protein ligase)
- MSN (moesin)
- FOS (Fos proto-oncogene, AP-1 transcription factor subunit)
- PRRC2C (proline rich coiled-coil 2C)
- EHBP1 (EH domain binding protein 1)
- SQSTM1 (sequestosome 1)
- HMGB2 (high mobility group box 2)
- BNIP3 (BCL2 interacting protein 3)
- ZFYVE16 (zinc finger FYVE-type containing 16)
- MFGE8 (milk fat globule EGF and factor V/VIII domain containing)
- TAF15 (TATA-box binding protein associated factor 15)
- SRRM2 (serine/arginine repetitive matrix 2)
- POM121C (POM121 transmembrane nucleoporin C)
- TMEM255B (transmembrane protein 255B)
- LRCH3 (leucine rich repeats and calponin homology domain containing 3)
- RAB11FIP3 (RAB11 family interacting protein 3)
- MBNL1 (muscleblind like splicing regulator 1)
- FERMT2 (FERM domain containing kindlin 2)
- CCDC91 (coiled-coil domain containing 91)
- SPAG9 (sperm associated antigen 9)
- ASPM (assembly factor for spindle microtubules)
- SYNE2 (spectrin repeat containing nuclear envelope protein 2)

Decreased expression (100):
- GAPDH (glyceraldehyde-3-phosphate dehydrogenase)
- FN1 (fibronectin 1)
- SERPINE2 (serpin family E member 2)
- IMMP2L (inner mitochondrial membrane peptidase subunit 2)
- HIVEP3 (HIVEP zinc finger 3)
- NAMPT (nicotinamide phosphoribosyltransferase)
- LEF1 (lymphoid enhancer binding factor 1)
- HSPA5 (heat shock protein family A (Hsp70) member 5)
- NDRG1 (N-myc downstream regulated 1)
- TNNC1 (troponin C1, slow skeletal and cardiac type)
- TNFRSF19 (TNF receptor superfamily member 19)
- VGF (VGF nerve growth factor inducible)
- UBR5 (ubiquitin protein ligase E3 component n-recognin 5)
- FMNL2 (formin like 2)
- LOC112694756 (uncharaterized LOC112694756)
- FYN (FYN proto-oncogene, Src family tyrosine kinase)
- IGF1R (insulin like growth factor 1 receptor)
- NLGN1 (neuroligin 1)
- HIF1A (hypoxia inducible factor 1 subunit alpha)
- WSB1 (WD repeat and SOCS box containing 1)
- GPC6 (glypican 6)
- PDE10A (phosphodiesterase 10A)
- CHSY1 (chondroitin sulfate synthase 1)
- IER3 (immediate early response 3)
- IGFBP3 (insulin like growth factor binding protein 3)
- PPFIA4 (PPFI scaffold protein A4)
- PCDH7 (protocadherin 7)
- MACROD2 (mono-ADP ribosylhydrolase 2)
- CDC73 (cell division cycle 73)
- TMEM178B (transmembrane protein 178B)
- HMCN1 (hemicentin 1)
- FNDC3B (fibronectin type III domain containing 3B)
- NAV3 (neuron navigator 3)
- SDC2 (syndecan 2)
- SMAD3 (SMAD family member 3)
- CDK14 (cyclin dependent kinase 14)
- NPR2 (natriuretic peptide receptor 2)
- PDIA4 (protein disulfide isomerase family A member 4)
- COG5 (component of oligomeric golgi complex 5)
- VGLL4 (vestigial like family member 4)
- SNTB1 (syntrophin beta 1)
- NEDD4L (NEDD4 like E3 ubiquitin protein ligase)
- RUNX1 (RUNX family transcription factor 1)
- RBMS3 (RNA binding motif single stranded interacting protein 3)
- DST (dystonin)
- GSN (gelsolin)
- FBXO32 (F-box protein 32)
- EPS8 (EGFR pathway substrate 8, signaling adaptor)
- MDGA2 (MAM domain containing glycosylphosphatidylinositol anchor 2)
- AHNAK (AHNAK nucleoprotein)
- ZMYND8 (zinc finger MYND-type containing 8)
- OGA (O-GlcNAcase)
- PJA2 (praja ring finger ubiquitin ligase 2)
- EYA1 (EYA transcriptional coactivator and phosphatase 1)
- ACSL3 (acyl-CoA synthetase long chain family member 3)
- TMSB10 (thymosin beta 10)
- MITF (melanocyte inducing transcription factor)
- KDM3A (lysine demethylase 3A)
- ITGB3 (integrin subunit beta 3)
- RRBP1 (ribosome binding protein 1)
- DDX5 (DEAD-box helicase 5)
- ST6GALNAC3 (ST6 N-acetylgalactosaminide alpha-2,6-sialyltransferase 3)
- SOX5 (SRY-box transcription factor 5)
- KIRREL1 (kirre like nephrin family adhesion molecule 1)
- LRMDA (leucine rich melanocyte differentiation associated)
- PIK3C2A (phosphatidylinositol-4-phosphate 3-kinase catalytic subunit type 2 alpha)
- ZC3H11A (zinc finger CCCH-type containing 11A)
- ANKRD28 (ankyrin repeat domain 28)
- DDX17 (DEAD-box helicase 17)
- TANC2 (tetratricopeptide repeat, ankyrin repeat and coiled-coil containing 2)
- OSMR (oncostatin M receptor)
- USP3 (ubiquitin specific peptidase 3)
- MT2A (metallothionein 2A)
- ANKRD10 (ankyrin repeat domain 10)
- AKT3 (AKT serine/threonine kinase 3)
- LINGO2 (leucine rich repeat and Ig domain containing 2)
- TENT4A (terminal nucleotidyltransferase 4A)
- PTK2 (protein tyrosine kinase 2)
- FHIT (fragile histidine triad diadenosine triphosphatase)
- TAC4 (tachykinin precursor 4)
- LHFPL2 (LHFPL tetraspan subfamily member 2)
- EWSR1 (EWS RNA binding protein 1)
- HELZ (helicase with zinc finger)
- RBM33 (RNA binding motif protein 33)
- LAMB1 (laminin subunit beta 1)
- CPEB2 (cytoplasmic polyadenylation element binding protein 2)
- EXOC4 (exocyst complex component 4)
- DCBLD2 (discoidin, CUB and LCCL domain containing 2)
- TSPAN14 (tetraspanin 14)
- ATF6 (activating transcription factor 6)
- C10orf90 (chromosome 10 open reading frame 90)
- BBX (BBX high mobility group box domain containing)
- FRMD4A (FERM domain containing 4A)
- FOXJ3 (forkhead box J3)
- NOS1AP (nitric oxide synthase 1 adaptor protein)
- STAT1 (signal transducer and activator of transcription 1)
- CTNNA1 (catenin alpha 1)
- INPP5F (inositol polyphosphate-5-phosphatase F)
- RASA3 (RAS p21 protein activator 3)
- MT1X (metallothionein 1X)
